Set: nicotine mus musculus gpl1261 gse31004 chdir
Species: Mus musculus
Database: Enrichr library Drug Perturbations from GEO 2014
Study: GSE31004
Set type: genes differentially expressed after treatment with a drug or compound
Resource: http://www.ncbi.nlm.nih.gov/geo/

Up-regulated or higher (1916):
1110038B12Rik, 1200016E24RIK, 1700123O20Rik, 1810055G02Rik, 2200002D01Rik, 2210016H18Rik, 2610528J11Rik, 2900097C17RIK, 3110073H01Rik, 4932703K07Rik, 5830462I19Rik, 9430041P20Rik, A1cf, A2m, Aadac, Abat, Abcc2, Abcg2, Abhd14b, Abhd17c, Abhd2, Abhd3, Abi2, ABP1, Abracl,
Acaa1a, Acaa1b, Ace, Ace2, Acly, Acot1, Acot3, Acox1, Acsl5, Acta2, Actb, Actg1, Actg2, Actn1, Actr2, Actr3, Acvr1b, Adam10, Adamdec1, Adcy1, Adh1, Adk, ADSS, Afm, Afp,
Aftph, Aga, Agmat, Agr2, Ahcy, Ahcyl2, Ahsg, AI467606, AI597468, AI747448, Airn, Akap8, Akap9, Akr1a1, Akr1b7, Akr1c12, Akr1c13, Akr1c19, Alb, Alcam, Aldh18a1, Aldh1a2, Aldh1b1, Aldh3a2, Aldh7a1,
Aldh8a1, Aldh9a1, Aldob, Aldoc, Alpi, Ambp, Amd1, Amdhd2, Amn, Ank3, Ankrd2, Anp32b, Anpep, Anxa10, Anxa13, Anxa4, Ap1ar, Ap1g2, Ap1m2, Apc, Apcdd1, Apcs, Api5, Apoa1, Apoa2,
Apoa4, Apoa5, Apob, Apoc2, Apoc3, Apoc4, Apod, Apoe, Apof, Apoh, Apol7a, Apom, App, Aprt, Aqp11, Aqp4, Arcn1, Arf1, Arf4, Arf6, Arfgef1, Arfip1, Arg1, Arglu1, Arhgap12,
Arhgdia, Arhgef16, Arid2, Arl1, Arl5a, Arl6ip1, Arpc2, Arpc3, Arpc5, Arpp19, Asah1, Asah2, Asgr2, Ash1l, Asl, Ass1, Atf4, Atl2, Atp11a, Atp12a, Atp13a3, Atp1a1, Atp1a3, Atp1b1, Atp2a2,
Atp2b1, Atp4a, Atp4b, Atp5if1, Atp6ap2, Atp6v0c, Atp6v1a, Atp6v1b2, Atp6v1c1, Atp6v1g1, Atp6v1h, Atp7a, Atp8b1, Atrnl1, Atrx, Atxn10, Atxn7l3b, AU040320, Auts2, Avl9, AW112010, AW742635, B2m, B4galt5, B4galt6,
Bace1, Bach1, Basp1, BC006779, BC016423, BC030870, Bc1, BC100530, Bcan, Bcl10, Bcl11b, Bcl2, Bcl2l15, Bdh1, Bex1, Bex2, Bex3, Bex4, Bhmt, Birc5, Blmh, Bloc1s2, Bmp2, Bms1, Bnc2,
Bpifb1, Bpnt2, Bptf, Brd2, Brd4, Bst1, Btg1, Bub3, Bud31, Bzw1, C1d, C1galt1c1, C2, C2cd2l, C3, C4b, C530047H08Rik, C78339, Ca2, Ca8, Cadm1, Cadps, Calb1, Calca, Cald1,
Calm1, Calm2, Calm3, Calml4, Camk1d, Camk2n1, Camk2n2, Camp, Canx, Capn7, Capza1, Cpb2, Casp1, Casp3, Casp6, Cbr1, Cbx1, Cbx3, Ccar1, Ccdc28a, Ccl25, Ccl6, Ccna2, Ccnb2, Ccnd1,
Ccnd2, Ccnl1, Ccnl2, Ccser2, Cct2, Cct4, Cct6a, Cd164, Cd24a, Cd302, Cd44, Cd47, Cd82, Cd9, Cdc20, Cdc25a, Cdc42, Cdc50a, Cdc50b, Cdca3, Cdca8, Cdh1, Cdh11, Cdh17, Cdh2,
Cdhr2, Cdhr5, Cdipt, Cdk1, Cdk2ap1, Cdr2, Cds2, Cdt1, Cdx2, Ceacam1, Ceacam2, Celf1, Celf4, Cept1, Cers6, Ces2e, Cfh, Cfi, Cfl1, Cgn, Cgref1, Chga, Chgb, Chka, Chl1,
Chmp2b, Chmp4b, Chmp5, Chpt1, Cib1, Cibar1, Cideb, Ckap4, Ckb, Ckmt1, Cks1b, Cks2, Clca1, Clcn3, Clcn5, Cldn12, Cldn2, Cldn25, Cldn7, Cldn8, Clec2h, Clic6, Clint1, Clk1, Clps,
Clptm1l, Clrn3, Cltc, Cltrn, Clu, Cmas, Cmip, Cmpk1, Cmtm6, Cnbp, Cndp2, Cnn1, Cnn3, Cnot6, Cnot7, Cnpy2, Cntd1, Cntn1, Cobll1, Col18a1, Col1a1, Col1a2, Col3a1, Col5a1, Commd9,
Copa, Copb1, Copb2, Coprs, Coro7, Cotl1, Cp, Cpe, Cplx1, Cpox, Cpq, Cps1, Cpsf6, Cpt1a, Cracd, Crb3, Creb3, Creb3l3, Crebbp, Creg1, Crispld2, Crmp1, Crot, Cryl1, Cryz,
Csde1, Csf1r, Csn1s1, Csn1s2a, Csn2, Csnk1a1, Csnk1d, Csnk2a1, Csrp3, Cstb, Cstf2, Ctbp2, Ctdsp2, Cth, Ctnna1, Ctnnb1, Ctsa, Ctsb, Ctse, Ctsl, Ctso, Ctss, Ctsz, Cttn, Cubn,
Cxadr, Cxcl1, Cxcl12, Cyb5a, Cyfip1, Cyfip2, Cyp2c65, Cyp2c68, Cyp2d26, Cyp2s1, Cyp3a11, Cyp3a13, Cyp3a25, Cyp3a41b, Cyp4a14, Cyp4a31, Cyp4f16, Cyp51, Cystm1, D5Ertd579e, D830013E24Rik, Dab2, Dab2ip, Dad1, Dag1,
Dazap2, Dcaf13, Dcaf7, Dclk1, Dcn, Dctn6, Dcx, Ddost, Ddr1, Ddx1, Ddx39a, Ddx3x, Ddx3y, Ddx5, Ddx50, Ddx6, Defa24, Degs1, Degs2, Dek, Dennd11, Depdc7, Dera, Dgat2, Dgkz,
Dhcr24, Dhx15, Dhx36, Dhx9, Diras2, Dmbt1, Crp, Dmxl2, Dnah2, Dnaja1, Dnajb11, Dnajb6, Dnajb9, Dnajc10, Dnajc22, Dnajc3, Dnajc5, Dnajc6, Dner, Dnlz, Dnm3os, Dpp4, Dpp7, Dpyd, Dpysl2, Dpysl3,
Dsc2, Dsel, Dsg2, Dstn, Dtx3l, Dtymk, Dusp12, Dync1i2, Dynlt1a, Dynlt1b, Dynlt3, Dzip3, E430024C06RIK, Ebp, Ebpl, Edem3, Ednrb, Eef1b2, Eef1d, Eef1e1, Efhd2, Eftud2, Ehd1, Ehd3, Eid1,
Eif2s1, Eif2s2, Eif2s3y, Eif3a, Eif3c, Eif3e, Eif4a1, Eif4ebp2, Eif4g2, Eif5, Eif6, Elavl2, Elavl4, Elf3, Elmod1, Elovl1, Elovl2, Elovl7, Emid1, Emp1, Enah, Endod1, Enpep, Enpp3, Entpd7,
Epb41l3, Epb41l4b, Epc2, Epcam, Epm2aip1, Eppk1, Eps8, Eps8l2, Eps8l3, Erbb3, Erbin, Erg28, Erh, Ero1a, Esd, Esrp1, Etnk1, Evi5, Ezr, F10, F2, F2r, F2rl1, Fabp1, Fabp2,
Fabp6, Fabp7, Fads1, Fam120a, Fam135a, Fam13b, Fam13c, Fam241b, Fam91a1, Fam98b, Far1, Fat1, Fau, Fbn2, Fbp1, Fbp2, Fbxl16, Fbxl5, Fbxo22, Fbxo5, Fbxw11, Fcgbp, Fcho2, Fchsd2, Fdft1,
Fdps, Fem1b, Fga, Fgb, Fgf13, Fgfbp1, Fgg, Fgl1, Fkbp1a, Fkbp1b, Fkbp9, Flna, Flrt2, Flrt3, Flvcr1, Flvcr2, Fmo5, Fnbp1l, Fndc3a, Fndc3b, Folr1, Foxa1, Foxq1, Frmd4a, Fscn1,
Fstl1, Ftl1, Ftl2-ps, Fuca1, Fuca2, Fus, Fut9, Fxyd2, Fxyd3, Rufy3, G3bp1, G3bp2, G6pc1, Gabarapl1, Gabrb3, Gale, Galk1, Galm, Galnt3, Galnt4, Galnt7, Gap43, Garem1, Gas1, Gata6,
Gba1, Gc, Gclc, Gclm, Gcnt3, Gdap1, Gdi1, Gdi2, Get1, Gfpt1, Gga2, Ggh, Ggnbp2, Gipc2, Gja1, Gjb1, Gkn1, Gkn2, Gla, Glb1, Glmp, Glo1, Glrx, Gm10129, Gm13363, Gm16409,
GM19420, Gm19579, Gm19660, Gm20014, GM20176, Gm20266, GM20299, Gm2710, Gm2769, GM3601, Gm4354, Gm5526, Gm6682, Gm8615, Gm8894, Gm9905, Gm9959, Gmds, Gmfb, Gna11, Gna13, Gnai3, Gnaq, Gng12, Gng2,
Gng3, Gng4, Gnl3, Gnmt, Gnpda1, Gns, Golga4, Golga7, Golim4, Golm1, Golt1a, Gosr2, Gpc3, Gpm6a, Gpm6b, Gprasp1, Gpx2, Gpx3, Gramd2b, Grb7, Grhpr, Grn, Grtp1, Gsk3b, Gss,
Gsta13, Gsta2, Gsta3, Gsta4, Gstm1, Gstm2, Gsto1, Gstp1, Gstt2, Gtf2h1, Guca2a, Guca2b, Gucy2c, Gusb, Gvin5, H2-D1, H2-L, H2-Q10, H2-T23, H2ac23, H2ac25, H2aj, H2az1, H2az2, H2bc24,
H2bc4, H3f3a, H3f3b, H6pd, Hacd3, Hao2, Hars1, Hbb-b2, Hdac1, Hdac2, Hebp1, Hectd1, Hemgn, Heph, Herpud1, Hexa, Hexb, Hint1, Hk1, Hkdc1, Hmga2, Hmgb1, Hmgb1l, Hmgb2, Hmgb3,
Hmgcl, Hmgcr, Hmgcs2, Hmgn1, Hmgn2-ps1, Hmgn3, Hnf4a, Hnrnpa0, Hnrnpa1, Hnrnpa2b1, Hnrnpa3, Hnrnpab, Hnrnpd, Hnrnpdl, Hnrnph1, Hnrnph2, Hnrnpk, Hnrnpm, Hnrnpr, Hnrnpu, Hnrnpul2, Homer2, Hook1, Hook2, Hoxa10,
Hoxc10, Hoxc8, Hp, Hpd, Hprt1, Hpx, Hsd17b11, Hsd17b13, Hsd17b2, Hsd3b3, Hsd3b4, Hsp90aa1, Hsp90ab1, Hsp90b1, Hspa13, Hspa1b, Hspa5, Hyal5, Hyou1, Dap, Id2, Id4, Idi1, Ids, Ifi30,
Ifi35, Ifit1, Ifit1bl1, Ifit1bl2, Ifitm1, Igf2bp2, Igf2bp3, Igfbp1, Igfbp2, Igsf5, Igsf9, Iigp1, Il10rb, Il18, Il6st, Impa1, Impdh2, Ina, Inava, Incenp, Inhca, Inpp5f, Insig1, Ints5, Ints6,
Ipmk, Ipo5, Iqgap1, Iqgap2, Irf1, Irf2bp2, Irf2bpl, Irf6, Irf7, Irf8, Itga3, Itga6, Itgav, Itgb1, Itih2, Itih3, Itih4, Itih5, Itm2b, Bri3, Itm2c, Ivns1abp, Jak2, Jmjd1c, Jpt1, Jpt2,
Kcnj15, Kcnk1, Kcnq1ot1, Kdelr1, Kdelr2, Kdelr3, Kdf1, Kdm1a, Kdm2b, Rbp2, Kdm5b, Keap1, Khdrbs1, Kidins220, Mpp1, Kif21a, Kif21b, Kif22, Kif5a, Kif5b, Kif5c, Klc1, Klf3, Klf4, Klf5,
Klhdc2, Kmt2c, Kmt2e, Kmt5a, Kng1, Kpna2, Kpnb1, Krt18, Krt19, Krt20, Krt7, Krt8, L1cam, Lad1, Lamp1, Lamp2, Lamp5, Lamtor3, Lamtor5, Laptm4b, Lasp1, Lbr, Lcor, Lct, Leap2,
Leprot, Lgals2, Lgals3, Lgals3bp, Lgals4, Lgals9, Lgmn, Lgr4, Lima1, Lin7c, Liph, Litaf, Lix1l, Lman1, Lmnb1, LOC100045148, LOC100503055, LOC100504289, LOC100504348, LOC100504834, LOC100504949, LOC100504952, LOC544737, LOC630855, Lox,
Lpar1, Lpgat1, Lpin2, Lpp, Lratd2, Lrrc40, Lrrfip1, Lta4h, Luc7l2, Luc7l3, Lxn, Lypd8, Lypd8l, Lypla1, Lysmd3, Lztr1, Fez1, M6pr, Macir, Macroh2a1, Mad2l1, Maf, Mafb, Magt1, Mal,
Mal2, Malat1, Mamdc4, Man1a, Man2a1, Man2b1, Manf, Maoa, Maob, Map1lc3b, Map2, Map7, Mapk1ip1l, Mapre2, Mapt, Marchf7, Marchf8, Marcks, Marcksl1, Marveld2, Mat1a, Mat2a, Mbd2, Mcfd2, Mcm2,
Mcm4, Mcm5, Mcm6, Mcm7, Mcoln1, Mecom, Med28, Meg3, Meis1, Meis2, Meltf, Mep1a, Mep1b, Mex3c, Mfge8, Mfsd1, Mfsd11, Mfsd12, Mfsd6, Mgam, Mgat4a, Mgst2, Mgst3, Mib1, Mien1,
Cblif, Mif, Minar2, Minpp1, Misp, Mki67, Mkrn2os, Mllt11, Mmp14, Mgat2, Mogat2, Morf4l1, Morf4l1-ps1, Morf4l2, Pfn2, Mptx1, Mpzl1, Mreg, Mrpl52, Ms4a10, Msantd4, Msmo1, Mt1, Mt2, Mtarc1, Mtm1, Mtmr11,
Mtmr6, Mtpn, Mttp, Muc13, Muc17, Muc2, Muc5b, Mycbp2, Myh10, Myh11, Myh14, Myl12b, Myl9, Mylk, Myo15b, Myo1a, Myo1d, Myo5b, Myo6, Myo7b, Myocd, Naa15, Naaladl1, Naga, Naip1,
Naip5, Nanp, Nans, Nap1l1, Nap1l2, Nap1l5, Nars1, Nat8, Nat8f1, Nbeal1, Ncam1, Ncan, Ncoa2, Ncoa4, Ncor1, Ndfip1, Ndfip2, Ndrg1, Ndrg4, Neat1, Nectin3, Nefl, Nefm, Neu1, Nfib,
Ngef, Ngp, Nherf1, Nhlrc3, Nipa2, Nipbl, Nipsnap1, Nipsnap3b, Nisch, Nme1, Nnat, Nnt, Nol4l, Nono, Nop58, Nostrin, Npc1l1, Npepps, Npl, Npm1, Nptn, Nqo1, Nr1h4, Nr2c2, Nr2f1,
Nr2f2, Sf1, Nrip1, Nrk, Nrn1, Nrxn1, Nsa2, Nsd3, Nsg1, Nsmf, Nt5e, Nts, Nucks1, Nucleolin, Nudc, Nudcd2, Nudt21, Nufip2, Nup58, Nus1, Oas1g, Oat, Ociad2, Ocln, Odc1,
Oga, Ogt, Olfm1, Olfm4, Ormdl1, Ormdl2, Os9, Oser1, Ostc, Otc, Otud4, Pabpn1, Pacsin2, Pafah1b3, Pafah2, Pah, Paip1, Palld, Pank3, Papss1, Papss2, Paqr7, Paqr9, Pawr, Pbrm1,
Pbx1, Pcbd1, Pcbp1, Pcdhac2, Pclaf, Pcna, Pcnp, Pcp4, Pcsk9, Pcyt1a, Pdap1, Pdcd4, Pdcd6, Pdcd6ip, Pde12, Pde9a, Pdgfc, Pdia3, Pdlim5, Pdpn, Pdxdc1, Pdzk1, Pdzk1ip1, Peli1, Pepd,
Pepf, Perp, Pfkfb4, Pfn1, Pigf, Ggt1, Pgm2l1, Pgm3, Pgrmc1, Phf14, Phgdh, Phip, Pik3c2a, Pik3r1, Pip5k1a, Pip5k1b, Pirt, Pisd-ps1, Pja2, Pkdcc, Pkp2, Pkp4, Pla2g10, Pla2g12b, Pla2g4a,
Plac8, Plagl2, Plbd1, Plcb3, Plcxd2, Pld1, Plek2, Plekhb2, Plekhh1, Plg, Plin3, Plod2, Plpp2, Pls1, Plscr1, Pm20d1, Pnet-ps, Pnp, Pnpo, Pof1b, Polr2d, Rbp4, Pom121, Pon1, Pon2, Ppia,
Ppib, Ppig, Ppil3, Ppip5k2, Ppp1cc, Ppp1r12a, Ppp2r5e, Ppp4r3b, Prap1, Prdm1, Prdx1, Prdx4, Preb, Prelid1, Prkacb, Prkar1b, Prkcb, Prkcsh, Prkg2, Prmt2, Prnp, Prom1, Proz, Prpf19, Prph,
Prps2, Prpsap1, Prr13, Prrc2c, Prss23, Cap1, Prune2, Psat1, Psca, Psen1, Psip1, Psmb4, Psmc2, Ptbp2, Ptbp3, Ptch1, Ptdss1, Pten, Pter, Ptgds, Ptges3, Ptgr1, Ptma, Ptn, Ptp4a2,
Ptpn13, Ptprf, Ptprs, Ptprz1, Pttg1, Pttg1ip, Pum1, Pxylp1, Pycard, Pyroxd2, Pzp2, Qdpr, RAB1, Rab11a, Rab11fip5, Rab14, Rab17, Rab2a, Rab30, Rab3a, Rab3c, Rab3gap1, Rab43, Rab5a, Rab6a,
Rab6b, Rab8b, Rabep1, Rabgap1l, Rad21, Rad23b, Ralb, Ralbp1, Ramp2, Ran, Ranbp2, Rap1b, Rap2c, Rars1, Rasa1, Rasa2, Rbbp4, Rbbp7, Rbfox2, Rbfox3, Rbis, Rbm10, Rbm25, Rbm3, Rbm34,
Rbm39, Rbm47, Rbms3, Rbmxl1, Rbx1, Rc3h2, Rcc1, Rcn2, Rdh7, Reep6, Reg3b, Reg4, Relch, Reln, Ren2, Renbp, Rep15, Rer1, Rest, Ret, Retreg2, Rev3l, Rfk, Rflnb, Rfx7,
Rgn, Rgs5, Rhoc, Rhpn2, Rian, Ric8a, Rida, Rilpl2, Rlim, Rnase4, Rnasel, Rnf103, Rnf114, Rnf115, Rnf128, Rnf14, Rnf2, Rnf213, Rnf227, Snurf, Rnps1, Rock1, Rpa1, Rpl12, Rpl13,
Rpl13a, Rpl14, Rpl17-ps9, Rpl22l1, Rpl23, Rpl3, Rpl35, Rpl36al, Rpl4, Rpl5, Rpl6, Rpl7, Rpn1, Rpn2, Rps12, Rps13-ps5, Rps20, Rps21, Rps24, Rps27a, Rps6, Rps6-ps4, Rps6ka1, Rps8, Rpsa,
Rrbp1, Rrm2, Rspry1, Rsrp1, Rtcb, Rtn1, Rtn3, Rtn4, Rtp4, Rtraf, Runx1t1, Rybp, S100a10, S100a6, S100a8, S100a9, S100g, Saa2, Safb2, Samd9l, Sar1b, Sat1, Sbno1, Sc5d, Scaf11,
Scamp1, Scamp5, Scarb2, Scd2, Scg2, Scg5, Scin, Scn3b, Scpep1, Sdc1, Sdc2, Sdcbp, Sdf2l1, Sec11a, Sec11c, Sec16b, Sec22b, Sec23a, Sec23b, Sec24a, Sec24d, Sec61a1, Sec61b, Sel1l3, Selenof,
Selenoi, Selenok, Selenop, Selenos, Selenot, Sema4a, Sema4g, Sema5a, Sephs2, Septin5, Septin7, Serf1, Serinc1, Serinc3, Serinc5, Serp1, Serpina10, Serpina1a, Serpina1b, Serpina1c, Serpina1e, Serpina3k, Serpina3n, Serpina7, Serpinb1a,
Serpinb6a, Serpinc1, Serpind1, Serpinf2, Serpinh1, Serpini1, Sertad4, Sesn3, Set, Sf3b1, Sf3b2, Sf3b6, Sfpq, Sfr1, Sfrp2, Sft2d1, Sfxn1, Sgk1, Sgk3, Sgpl1, Sgpp1, Sgpp2, Sh3d19, Sh3yl1, Shcbp1,
Shisa5, Shroom2, Shroom3, Sir2l1, Skic8, Skil, Skp1, Slc10a1, Slc12a2, Slc12a5, Slc17a5, Slc17a6, Slc20a1, Slc25a10, Slc25a13, Slc25a15, Gda, Slc25a24, Slc25a36, Slc25a47, Slc26a2, Slc26a3, Slc27a2, Slc27a4, Slc28a2,
Slc2a1, Slc30a1, Slc30a2, Slc30a4, Slc30a5, Slc31a1, Slc33a1, Slc35a3, Slc35b1, Slc35b3, Slc37a4, Slc38a1, Slc38a10, Slc38a2, Slc38a3, Slc38a4, Slc38a6, Slc39a4, Slc39a8, Slc3a1, Slc3a2, Slc40a1, Slc43a2, Slc44a1, Slc44a4,
Slc46a3, Slc5a1, Slc66a1, Slc6a19, Slc6a6, Slc6a8, Slc7a1, Slc7a7, Slc7a8, Slc7a9, Slc9a6, Slco1b2, Slmap, Sltm, Smad1, Smad4, Smarca1, Smarca5, Smarcd2, Smc2, Smc4, Smc5, Smc6, Smcp, Smim14,
Smim15, Smim22, Smim48, Smpdl3a, Snap25, Snap47, Snap91, Snhg11, Snhg8, Snora81, Snord22, Snrpa1, Snrpd3, Snrpe, Snrpg, Snx17, Snx2, Snx3, Snx5, Snx6, Snx7, Snx8, Snx9, Soat1, Socs4,
Sod1, Son, Sorbs2, Sord, Sos1, Sostdc1, Sowahb, Sox2, Sox9, Sp1, Sp3, Spc25, Spcs2, Spcs3, Spin1, Spink1, Spink4, Spint1, Spint2, Spp2, Sppl2a, Sprr1a, Sprr2a1, Sprr2a2, Sptan1,
Sptbn1, Sptlc2, Sptssb, Sqle, Sqor, Srp72, Srp9, Srpk1, Srrm2, Srsf1, Srsf11, Srsf2, Srsf3, Srsf5, Srsf6, Srsf7, Srxn1, Ssb, Ssr1, Ssr4, St3gal1, Stag1, Stard10, Stard4, Stk26,
Stmn1, Stmn2, Stmn3, Stmn4, Stox2, Stra6l, Strbp, Stt3a, Stt3b, Stx3, Stx7, Stxbp1, Suco, Sulf2, Sult1b1, Sult1d1, Sumo1, Sumo2, Sumo3, Surf4, Suz12, Swi5, Syncrip, Synj1, Synm,
Synpo2, Sypl1, Syt4, Sytl2, Taf13, Taf9-ps, Tagln, Taok1, Taok3, Tax1bp1, Tbca, Tbcd, Tbk1, Tbl1x, Tbrg1, Tceal8, Tceal9, Tcf12, Tcn2, Tdrd7, Tdrp, Tenm3, Tent5a, Tes, Tex10,
Tfec, Tff1, Tff3, Tfg, Tfpi, Tfr2, Tgfa, Tgfbi, Tgoln2, Thbs1, Timp2, Tlcd4, Tle1, Tlk1, Tm2d2, Tm4sf20, Tm4sf4, Tm4sf5, Tm6sf2, Tm7sf2, Tm7sf3, Tm9sf1, Tm9sf2, Tm9sf3, Tmbim6,
Tmc4, Tmed10, Tmed2, Tmed4, Tmed7, Tmed9, Tmem130, Tmem144, Tmem164, Tmem165, Tmem167, Tmem176b, Tmem183a, Tmem256, Tmem33, Tmem37, Tmem41a, Tmem41b, Tmem45b, Tmem51, Tmem54, Tmem98, Tmigd1, Tmpo, Tmprss4,
Tmsb10, Tmsb4x, Tmt1b, Tmtc4, Tmx1, Tmx4, Tnnt2, Tns3, Tomm20, Top2a, Top2b, Tor1aip2, Lcp1, Tpd52, Tpk1, Tpm1, Tpm2, Tpm3, Tpp1, Tpr, Tra2a, Tra2b, Tram1, Trf, Trim2,
Trim25, Trp53bp1, Trps1, Tsc22d1, Tsc22d4, Tsn, Tspan1, Tspan13, Tspan31, Tspan8, Tspan9, Tspyl4, Ttc13, Ttc3, Ttc36, Ttn, Ttpa, Ttr, Tuba1a, Tuba1b, Tubb2a, Tubb2b, Tubb3, Tubb5, Tubb6,
Tug1, Tut4, Tvp23b, Twf1, Txn1, Txndc17, Txndc5, Txnl1, Txnrd1, Uap1l1, Uba2, Ubb, Ube2d2a, Ube2d3, Ube2g1, Ube2l3, Ubl3, Ubn1, Ubqln2, Ubxn4, Uchl1, Ugdh, Uggt1, Ugt1a1, Ugt1a6a,
Ugt2b34, Ugt2b35, Ugt2b36, Ugt2b5, Umod, Upk1b, Urah, Ush1c, Usp1, Usp32, Vamp2, Vamp3, Vamp7, Vbp1, Vcl, Vcpip1, Vil1, Vmp1, Vnn1, Vps26a, Vps29, Vps35, Vps37c, Vps4b, Vsnl1,
Vstm2l, Vti1b, Vtn, Wac, Wap, Wasf1, Washc2, Washc4, Washc5, Wasl, Wdr1, Wee1, Wfdc18, Wipf2, Wnk1, Wsb1, Wtap, Wwc1, Xbp1, Xiap, Xpnpep1, Xpo1, Xpo7, Xpot, Xpr1,
Ybx1, Ydjc, Yipf5, Ythdc1, Ythdf3, Ywhae, Ywhah, Ywhaq, Ywhaz, Yy1, Zc3h11a, Zc3hav1, Zcchc12, Zcchc18, Zcchc24, Zdhhc20, Zdhhc9, Zeb2, Zfas1, Zfp260, Zfp266, Zfp36l1, Zfp445, Zfp503, Zfp526,
Zfp622, Zfp644, Zfp706, Zfp871, Zg16, Zic1, Zmpste24, Zmynd11, Zmynd8, Zwint
